Gene list: Crispr-Based Screen Kat7 Driver GSE124197 5
Species: Homo sapiens
Database: Enrichr library RNAseq Automatic GEO Signatures Human
Study: GSE124197
Set type: genes differentially expressed between conditions of a GEO RNA-seq study

Up-regulated or higher (250):
ABCC2, ABCE1, ACO2, ADCY8, ADGRG1, AFG3L2, AGAP3, AHNAK2, AKR1C1, ALDH1A1, AMDHD2, AMPD2, ANKLE1, ANKRD1, ANKRD30BL, ARHGEF18, ARL4C, ARMC7, ARPC5L, ATP1B3, ATP6V1H, AUP1, BAK1, BAZ2A, BCL2L1,
C19orf25, C1orf116, C8orf33, CARD14, CBX6, CCDC137, CCDC6, CCT2, CDA, CDKN1A, CDKN2B, CGN, CHN2, CIAPIN1, CIDECP1, CKB, CLCN7, CLDN2, CLPTM1, CMTM4, CORO1C, CPT1A, CRYAB, CRYBG2, CSNK1G1,
CTC-432M15.3, CYCS, CYFIP2, DDX21, DGKD, DISP2, DLAT, DNAJC11, DNTTIP2, DOHH, DUSP5, EIF2S1, EIF3D, ELOVL1, EME2, ENC1, EPPK1, ERN1, ERRFI1, ETF1, FAM86B3P, FARSA, FERMT1, FKBP4, FLNC,
FLRT3, FN3K, FOSL1, FOSL2, FTL, GCLC, GIGYF2, GJB3, GNPDA1, GPNMB, GRWD1, GTPBP4, GYG1, H1-2, H2AC18, H2BC5, H4C8, HABP4, HAS3, HES2, HSP90AA1, HSP90AB1, HSPA1A, HSPA1B, HSPA4L,
HSPA8, HSPE1, HSPH1, HTR3A, ID3, IL17RE, IL18, IMPDH2, IRF8, IRS1, ITGA3, ITPR3, JADE1, JMJD6, KCTD1, KLHL18, KLHL21, L1CAM, LARP1, LAT, LDHB, LLPH, LRFN4, LRRC8A, LSG1,
MAP2K3, MAPK13, ME1, ME3, MEAK7, MICALL2, MIDN, MIEF1, MITF, MRPS23, MRS2, MTCL1, MTF1, MYBBP1A, MYO1E, NAA15, NCDN, NDRG4, NEFM, NES, NEURL4, NF2, NIP7, NOC2L, NOL6,
NOLC1, NOP16, NOP2, NOP56, NQO1, NSMF, NSUN2, NTMT1, NUCLEOLIN, NUDT9, OGDH, OSBPL3, P2RX5, PAK1IP1, PALM2AKAP2, PDCD11, PEG10, PHF23, PHRF1, PIK3R2, PLCD3, PLEKHG4, POLR3A, POLRMT, PPRC1,
PSMD2, PTDSS1, PYGB, RAB10, RAB27B, RAB3B, RAC2, RHOF, RIPOR1, RPAP1, RPF2, RRAS2, RRP1B, RRS1, RUSC2, SACK1H, SBDS, SBNO1, SCGN, SENP3, SFN, SH2D5, SIGMAR1, SLC25A22, SLC27A4,
SLC4A11, SMG8, SPATS2L, SPNS1, SPNS2, SPTAN1, SQSTM1, SRXN1, STIP1, STUB1, SURF6, SYTL5, TCP1, TFRC, THBD, TIMM17A, TIMM50, TMEM109, TMEM147, TMEM164, TNFRSF10B, TNIK, TNPO2, TOB2, TOMM34,
TOMM40, TOR4A, TRIB1, TSR1, TUBA4A, TUBB4A, TWNK, UBE2M, UGDH, UTP15, UTP4, VDAC2, VSTM2L, WDR12, WDR3, WDR43, WDR77, WNK2, WNK4, WWC1, XPR1, YWHAG, ZNF317, ZNF462, ZNHIT6

Down-regulated or lower (250):
A1BG, AARS1, ABCA6, ACOT12, ACSM2B, ACSM5, ADM2, AGT, ALDH6A1, ALDH8A1, AMBP, AMT, ANKH, ANKRD10, ANLN, APOA1, APOA4, APOB, APOC1, APOC3, APOH, APOL1, ARRDC2, ATF4, ATF5,
B2M, BCAM, BCL2L11, BHMT, BIRC5, BKGD, BPHL, BTN2A2, C1QTNF5, C1R, C1RL, C1S, C2, C2orf72, C3, C4A, C4B, C6, C8A, C9, CADPS2, CALCOCO1, CALR, CBLB, CCNA2,
CCNG2, CD302, CDC20, CDKN2C, CEBPD, CENPF, CFB, CFI, CIT, CLDN3, CP, CPB2, CREB3L3, CRYL1, CTDSP1, CTDSP2, CTNNBIP1, CXCL2, CYP27A1, CYP2C8, CYP2E1, CYP8B1, DCAF6, DDIT4, DEK,
DENND5A, DLGAP5, EEF1A1, EFHC1, ENPP2, ERBB3, ESPN, F11, FABP1, FAM111A, FAM20C, FGA, FGB, FGG, FGL1, FMO3, FOXA1, FOXM1, FRY, FYB2, GALNS, GALNT2, GCGR, GGCX, GLTPD2,
GPC3, GPC6, GPT2, H3-3A, HLA-B, HMGB2, HMGN1, HP, HPN, HPX, HS6ST1, HSD17B6, IFITM3, ITGA5, ITIH1, ITIH3, ITIH4, KCND3, KIF20A, KIFC1, KLF7, KLKB1, KNG1, LBP, LDLRAD4,
LMAN1, LMNB1, LPA, LRG1, LY6E, LYZ, MACO1, MAN1A1, MAPK8, MASP1, MCM7, MKI67, MST1, MST1P2, MT1L, MT2A, MTRNR2L1, MTRNR2L12, MTRNR2L8, MXD4, MYOM1, NASP, NID1, NUCB1, NUSAP1,
NYNRIN, OBSL1, ORM1, ORM2, P4HB, PC, PCK2, PCSK6, PCYOX1, PDIA3, PDIA4, PDIA5, PDIA6, PFKL, PGRMC1, PHGDH, PKD1P5, PLA2G2A, PLG, PLGLB1, PLGLB2, PLIN5, PLK1, PPDPF, PPP2R1B,
PRC1, PRG4, PROC, PSAT1, RAB27A, RALGPS2, RARRES2, RGPD2, RNF187, RP11-1023L17.1, RP5-966M1.6, RRM2, RUFY3, SACK1D, SDC4, SEMA4B, SERPINA10, SERPINA4, SERPINA6, SERPIND1, SERPINF1, SERPINF2, SERPING1, SFPQ, SHMT2,
SHROOM2, SIVA1, SLC16A2, SLC19A3, SLC25A47, SLC27A3, SLC29A4, SLC2A4RG, SLC30A10, SLC38A4, SLC43A3, SLC6A9, SLC9D1, SMO, SNTB1, SORBS2, SORL1, SPP2, ST3GAL4, ST6GAL1, STMN1, TACC1, TAPBPL, TF, TGFBI,
TIA1, TMEM37, TMPO, TMPRSS6, TNFSF10, TOP2A, TRIB2, TRIOBP, TRPM7, TST, TTPA, TTR, UGGT1, ULK1, VCAM1, VEGFA, VNN2, VWA1, WARS1, XAF1, XBP1, ZBED1, ZBTB46, ZNF395, ZNF711
